Gene list: NG25_A-427
Species: Homo sapiens
Database: Harmonizome dataset Tahoe Therapeutics Tahoe 100M Perturbation Atlas
Description: NG25 perturbation in A-427 cell line (Tahoe Therapeutics)
Set type: drug perturbation
Association: gene-drug perturbation associations by differential expression of gene following drug perturbation
Measurement: gene expression by RNA-seq

Increased expression (100):
- AREG (amphiregulin)
- SCD (stearoyl-CoA desaturase)
- BIRC3 (baculoviral IAP repeat containing 3)
- PDE4D (phosphodiesterase 4D)
- ITGB1 (integrin subunit beta 1)
- TXNRD1 (thioredoxin reductase 1)
- PCBP2 (poly(rC) binding protein 2)
- YAP1 (Yes1 associated transcriptional regulator)
- ERRFI1 (ERBB receptor feedback inhibitor 1)
- RRM2 (ribonucleotide reductase regulatory subunit M2)
- DDX5 (DEAD-box helicase 5)
- IPO7 (importin 7)
- HIVEP2 (HIVEP zinc finger 2)
- NPM1 (nucleophosmin 1)
- WWOX (WW domain containing oxidoreductase)
- CTNNA1 (catenin alpha 1)
- GJA1 (gap junction protein alpha 1)
- EDN1 (endothelin 1)
- HMGA2 (high mobility group AT-hook 2)
- TIPARP (TCDD inducible poly(ADP-ribose) polymerase)
- PDE4B (phosphodiesterase 4B)
- CUBN (cubilin)
- RPL3 (ribosomal protein L3)
- DENND5A (DENN domain containing 5A)
- ZSWIM6 (zinc finger SWIM-type containing 6)
- HNRNPA2B1 (heterogeneous nuclear ribonucleoprotein A2/B1)
- STAT1 (signal transducer and activator of transcription 1)
- FBXL17 (F-box and leucine rich repeat protein 17)
- UBR4 (ubiquitin protein ligase E3 component n-recognin 4)
- INTS6 (integrator complex subunit 6)
- USP9X (ubiquitin specific peptidase 9 X-linked)
- SMCHD1 (structural maintenance of chromosomes flexible hinge domain containing 1)
- SQSTM1 (sequestosome 1)
- MARCHF4 (membrane associated ring-CH-type finger 4)
- TPM3 (tropomyosin 3)
- EIF4G2 (eukaryotic translation initiation factor 4 gamma 2)
- AKT3 (AKT serine/threonine kinase 3)
- POLA1 (DNA polymerase alpha 1, catalytic subunit)
- UAP1 (UDP-N-acetylglucosamine pyrophosphorylase 1)
- NALF1 (NALCN channel auxiliary factor 1)
- NFE2L2 (NFE2 like bZIP transcription factor 2)
- RAPGEF6 (Rap guanine nucleotide exchange factor 6)
- RPS18 (ribosomal protein S18)
- DCBLD2 (discoidin, CUB and LCCL domain containing 2)
- PPP1R15A (protein phosphatase 1 regulatory subunit 15A)
- MTAP (methylthioadenosine phosphorylase)
- ABI2 (abl interactor 2)
- ARRDC3 (arrestin domain containing 3)
- HNRNPA1 (heterogeneous nuclear ribonucleoprotein A1)
- SACS (sacsin molecular chaperone)
- MIB1 (MIB E3 ubiquitin protein ligase 1)
- HELLS (helicase, lymphoid specific)
- LPP (LIM domain containing preferred translocation partner in lipoma)
- CD164 (CD164 molecule)
- MSH6 (mutS homolog 6)
- ASPH (aspartate beta-hydroxylase)
- RAD51B (RAD51 paralog B)
- ZBTB20 (zinc finger and BTB domain containing 20)
- MYL12A (myosin light chain 12A)
- GMDS (GDP-mannose 4,6-dehydratase)
- NSD3 (nuclear receptor binding SET domain protein 3)
- SPIRE1 (spire type actin nucleation factor 1)
- ITPR2 (inositol 1,4,5-trisphosphate receptor type 2)
- MYH9 (myosin heavy chain 9)
- ETNK1 (ethanolamine kinase 1)
- APTX (aprataxin)
- DYNC1H1 (dynein cytoplasmic 1 heavy chain 1)
- UBC (ubiquitin C)
- MCL1 (MCL1 apoptosis regulator, BCL2 family member)
- SDK1 (sidekick cell adhesion molecule 1)
- CSMD1 (CUB and Sushi multiple domains 1)
- MACROH2A1 (macroH2A.1 histone)
- ICAM1 (intercellular adhesion molecule 1)
- RBBP7 (RB binding protein 7, chromatin remodeling factor)
- PAX6 (paired box 6)
- MAT2A (methionine adenosyltransferase 2A)
- SRSF1 (serine and arginine rich splicing factor 1)
- EIF1 (eukaryotic translation initiation factor 1)
- NCEH1 (neutral cholesterol ester hydrolase 1)
- ALMS1 (ALMS1 centrosome and basal body associated protein)
- QSER1 (glutamine and serine rich 1)
- FHIT (fragile histidine triad diadenosine triphosphatase)
- SENP5 (SUMO specific peptidase 5)
- ALG13 (ALG13 UDP-N-acetylglucosaminyltransferase subunit)
- NR1D2 (nuclear receptor subfamily 1 group D member 2)
- EIF4A2 (eukaryotic translation initiation factor 4A2)
- FBXL7 (F-box and leucine rich repeat protein 7)
- DDX39B (DExD-box helicase 39B)
- TM9SF3 (transmembrane 9 superfamily member 3)
- FANCI (FA complementation group I)
- CCNL1 (cyclin L1)
- CLPTM1L (CLPTM1 like)
- UHMK1 (U2AF homology motif kinase 1)
- ID3 (inhibitor of DNA binding 3)
- CCDC200 (coiled-coil domain containing 200)
- HOMER1 (homer scaffold protein 1)
- RABGEF1 (RAB guanine nucleotide exchange factor 1)
- HELB (DNA helicase B)
- SMAP1 (small ArfGAP 1)
- DIAPH3 (diaphanous related formin 3)

Decreased expression (100):
- HSP90AA1 (heat shock protein 90 alpha family class A member 1)
- GAPDH (glyceraldehyde-3-phosphate dehydrogenase)
- NLGN1 (neuroligin 1)
- TMSB10 (thymosin beta 10)
- FTL (ferritin light chain)
- HSP90AB1 (heat shock protein 90 alpha family class B member 1)
- SMURF2 (SMAD specific E3 ubiquitin protein ligase 2)
- PTMA (prothymosin alpha)
- SEMA3A (semaphorin 3A)
- LRRTM4 (leucine rich repeat transmembrane neuronal 4)
- RPL35A (ribosomal protein L35a)
- ALDH1A1 (aldehyde dehydrogenase 1 family member A1)
- HSP90B1 (heat shock protein 90 beta family member 1)
- VIM (vimentin)
- MMP12 (matrix metallopeptidase 12)
- RPS3 (ribosomal protein S3)
- ACTG1 (actin gamma 1)
- HSPB1 (heat shock protein family B (small) member 1)
- HSPD1 (heat shock protein family D (Hsp60) member 1)
- ZNF804A (zinc finger protein 804A)
- RPL37A (ribosomal protein L37a)
- DPYD (dihydropyrimidine dehydrogenase)
- CENPF (centromere protein F)
- TOP2A (DNA topoisomerase II alpha)
- SLC38A2 (solute carrier family 38 member 2)
- RPS8 (ribosomal protein S8)
- RPL23 (ribosomal protein L23)
- KPNB1 (karyopherin subunit beta 1)
- RPL26 (ribosomal protein L26)
- MGAT4C (MGAT4 family member C)
- PABPC1 (poly(A) binding protein cytoplasmic 1)
- RPS12 (ribosomal protein S12)
- SRGAP1 (SLIT-ROBO Rho GTPase activating protein 1)
- RPS6 (ribosomal protein S6)
- PFN1 (profilin 1)
- ANXA1 (annexin A1)
- DST (dystonin)
- ATP5F1B (ATP synthase F1 subunit beta)
- NAP1L1 (nucleosome assembly protein 1 like 1)
- STARD4 (StAR related lipid transfer domain containing 4)
- RPS27A (ribosomal protein S27a)
- BCHE (butyrylcholinesterase)
- CDK6 (cyclin dependent kinase 6)
- ARL6IP1 (ARL6 interacting reticulophagy regulator 1)
- CALR (calreticulin)
- NR5A2 (nuclear receptor subfamily 5 group A member 2)
- MYL12B (myosin light chain 12B)
- SNCA (synuclein alpha)
- SYT1 (synaptotagmin 1)
- RPLP1 (ribosomal protein lateral stalk subunit P1)
- TPT1 (tumor protein, translationally-controlled 1)
- RPL11 (ribosomal protein L11)
- RPL8 (ribosomal protein L8)
- EHBP1 (EH domain binding protein 1)
- RPL19 (ribosomal protein L19)
- LDHB (lactate dehydrogenase B)
- ASH1L (ASH1 like histone lysine methyltransferase)
- ERBB4 (erb-b2 receptor tyrosine kinase 4)
- RAB7A (RAB7A, member RAS oncogene family)
- RASAL2 (RAS protein activator like 2)
- DLC1 (DLC1 Rho GTPase activating protein)
- CCT4 (chaperonin containing TCP1 subunit 4)
- CANX (calnexin)
- S100A6 (S100 calcium binding protein A6)
- PTMS (parathymosin)
- EGR1 (early growth response 1)
- TPI1 (triosephosphate isomerase 1)
- KDM2A (lysine demethylase 2A)
- TOMM20 (translocase of outer mitochondrial membrane 20)
- KRR1 (KRR1 small subunit processome component)
- CRISPLD1 (cysteine rich secretory protein LCCL domain containing 1)
- LARP1 (La ribonucleoprotein 1, translational regulator)
- PDIA3 (protein disulfide isomerase family A member 3)
- FSTL5 (follistatin like 5)
- ANKRD12 (ankyrin repeat domain 12)
- NUCKS1 (nuclear casein kinase and cyclin dependent kinase substrate 1)
- RPL34 (ribosomal protein L34)
- RAB1A (RAB1A, member RAS oncogene family)
- RPS21 (ribosomal protein S21)
- HSPA5 (heat shock protein family A (Hsp70) member 5)
- RPS29 (ribosomal protein S29)
- RPS14 (ribosomal protein S14)
- RPLP2 (ribosomal protein lateral stalk subunit P2)
- RPL37 (ribosomal protein L37)
- PRRC2C (proline rich coiled-coil 2C)
- FBXO11 (F-box protein 11)
- SLC7A11 (solute carrier family 7 member 11)
- CELF2 (CUGBP Elav-like family member 2)
- HERC4 (HECT and RLD domain containing E3 ubiquitin protein ligase 4)
- P4HB (prolyl 4-hydroxylase subunit beta)
- LMO7 (LIM domain 7)
- RHOA (ras homolog family member A)
- CMSS1 (cms1 ribosomal small subunit homolog)
- HDGF (heparin binding growth factor)
- GOLGA4 (golgin A4)
- RPS13 (ribosomal protein S13)
- ROBO2 (roundabout guidance receptor 2)
- SLC2A3 (solute carrier family 2 member 3)
- HSPE1 (heat shock protein family E (Hsp10) member 1)
- FXR1 (FMR1 autosomal homolog 1)
